Gene set: Effects Hotair Rnai H23 GSE119510 1
Species: Homo sapiens
Database: Enrichr library RNAseq Automatic GEO Signatures Human
Study: GSE119510
Set type: genes differentially expressed between conditions of a GEO RNA-seq study

Up-regulated or higher (250):
MTURN, EFHD2, CTH, SLC50A1, MAP7, KIF5A, GCH1, TRIM2, H2BC5, KLHL2, SLC41A3, GPAT3, CXCL2, TEX14, ZNF587B, ELL2, TMEM245, DTX4, ATP1A1, TBCEL, BTN3A2, MLLT11, MTRNR2L6, ATF6B, SEC61A2,
UCHL1, TUBB4A, IFI6, UQCC6, BCL6, LAMB1, IRAK2, BCAR3, TENT5A, SLC16A6, GGCT, ASIC1, FKBP11, PCDH1, PAWR, LAMA1, SLC9A6, FITM2, NCOA7, C1QTNF1, GABBR1, EPGN, HAP1, TRIM16, CNNM1,
TLR6, H1-2, SYP, COL1A1, WNT10B, TMEM243, ENO2, SLC9A8, RSKR, GOLM1, CKMT1A, FTH1, NOVA2, TMEM255A, SLC22A4, SYNPO, CCL5, SLC46A3, ARHGEF40, CCL2, CEBPD, RAB3D, ANKRD13B, HLA-B, SEPTIN6,
PALMD, PDHX, PARP9, CKMT1B, TMLHE, CPOX, CXCL1, IGFBP2, UBE2V2, PCDH7, PARP8, C9orf72, TNC, APOL2, ABCB6, IL7R, TULP3, TNFRSF21, NBN, QPCT, EFNA1, H4C8, NR4A2, EREG, PCDH9,
VGF, GMIP, HLA-C, CRABP2, P2RX5, FERRY3, DUSP6, CHGB, ATP9A, AC013461.1, SETD7, SARM1, GRHL3, PARP14, CLSTN3, CARNMT1, ARMCX3, ITGA2, ARAP3, SLC6A6, TMEM87B, SPOCK2, OLR1, PSME1, RGS2,
RBM8A, RTL8B, SERPINE2, ATP6V0A1, CALR, CCL20, ZNF605, ADGRE2, CILP2, PDCD4, SLC25A37, ERAP1, DUSP2, NGFR, ZDHHC11, PLK2, PARP12, F2R, KCNC3, SUCO, H2AC6, TNFAIP3, C1RL, SERPINB9, DDR1,
ANKRD34A, PDLIM3, DTX3L, DNM1, TCIM, SPRYD4, SERINC5, PYGL, EIF4EBP2, EML4, PITRM1, LRCH1, CH507-42P11.8, PTK2, MAP3K13, GNPNAT1, CXCL8, TUBA1A, ACSS2, SH2B3, UBE2L6, PMAIP1, TRANK1, PSMB8, TOMM34,
H2BC4, NPTX1, GLI1, ABCG2, COL20A1, AKR1A1, DCAF6, MAPK8IP2, GUCY1A1, ISY1-RAB43, OSTM1, PFKM, STX11, PGM2L1, IL6ST, OAS1, CYFIP2, FNDC3A, SLC2A3, DOCK4, CUTC, SPOCK1, MEIS3, ADAM19, CYP2E1,
LIPA, CDH1, AP2A1, CREM, SECTM1, CDKN1A, MTMR9, SGPL1, MIGA1, NMI, ARMCX2, B4GALT1, SPRY4, IL1RAP, ABHD14B, GOLGA7B, HGF, BTN3A1, MSANTD3, ARSJ, CHMP1B, ELOVL4, KLRC2, H2BC8, MYL12B,
BRWD3, CAV2, GPRC5A, HLA-F, CES4A, MTRNR2L1, MMP1, PROCR, GPR3, CYP24A1, ANXA2, OSMR, HLA-A, AMOTL1, MYLIP, CDH3, IRF2, H2BC21, CPM, IFITM3, CITED2, EIF5A2, ANKRD37, VPS33A, DBNDD2

Down-regulated or lower (250):
AC093616.4, AC145212.2, ADAMTS3, ADGRA3, AGAP1, AIDA, AIRIM, AKTIP, ANK2, ANKIB1, ANKRD52, ANLN, AP1AR, APPL2, ARF3, ARHGAP1, ARID3A, ARL6IP1, ARMCX5, ARPC5, ATF1, ATF5, ATP2B4, AZIN1, BAZ2B,
BICRAL, BRD7, C1QTNF3, C5orf15, CA2, CACNA2D1, CACNG4, CALD1, CALM3, CAV1, CAVIN1, CBX5, CCDC3, CCDC34, CDCA8, CDK2, CDK8, CEP120, CEP57L1, CERK, CERS2, CFAP20, CFDP1, CKAP4, CLMP,
CMTM6, CNN2, CORO1C, COX7A2, CRK, CSGALNACT2, CSTPP1, CTDSP2, CTSB, DCLRE1B, DCP1A, DDAH1, DDAH2, DHX33, DISP1, DNAJC6, DNAJC8, DPM2, DRP2, DYNC1LI2, E2F7, EAF1, EEFSEC, EHD3, ELAVL1,
ELK3, ENOX2, ERG, ESYT2, FAM117A, FAM216A, FBXW11, FN3KRP, FSTL1, GABRA3, GMDS, GNPDA1, GOSR1, GSTP1, HAX1, IFT52, IL1R1, IPO5, ISG20L2, ITPRIPL2, KATNBL1, KAZN, KCNB1, KCNQ5, KCTD5,
KDELR3, KIF23, KIF3B, KIF4A, KNL1, LARS2, LASP1, LEPR, LIN52, LONRF1, LRP8, LRRFIP1, MARCKS, MCFD2, MELK, MEST, METAP1D, MEX3C, MICB, MLF1, MRAS, MRPL19, MRPL24, MRPS6, MSN,
MSRB3, MTFR2, MTHFD1L, MYL9, MYLK, MYOM1, NACC2, NADK2, NCAM2, NCOA6, NDE1, NET1, NIBAN1, NLK, NME4, NOTCH2, NR2F6, NSD2, NSF, NT5DC1, NUDT3, NUMB, ONECUT2, OSTC, OXSR1,
PBX2, PBX3, PCYT1A, PDE6D, PDXP, PFDN1, PFKFB3, PHACTR4, PIEZO2, PIK3C2A, PKP4, PLA2G12A, PLAGL2, PLGRKT, POFUT1, POGLUT3, POLR1B, PPIB, PPP2R1B, PRKACA, PRKACB, PRKCA, PTBP3, PTPN1, PTPN9,
PTPRD, QTRT2, RAB14, RAB5C, RAB7A, RAC1, RAD54L, RAP1GDS1, RBIS, RBMS1, RFC1, RFT1, RHBDD1, RNF4, RNF6, RRN3, RTCB, SCFD2, SELENOT, SEPHS2, SEPTIN7, SFPQ, SGMS2, SH3BP4, SH3D19,
SLC35F2, SLC38A12, SLC39A11, SLC9A1, SMARCD1, SMYD3, SNX7, SP1, SPRED2, SRP9, SRPRA, SRSF4, SRXN1, SSH1, STAC, STARD8, STAU1, SUMO2, SUMO3, SUZ12, SYNE2, SYT1, TASOR2, TCAF1, TERF2IP,
TGFBR2, THSD4, TIMM8A, TMED10, TMED7-TICAM2, TMOD3, TNIP1, TPGS2, TPM1, TPM4, TRIT1, TSNAX, TTPAL, UBE2Q1, UBQLN1, UTP3, VANGL1, VDAC2, VPS13B, WASHC5, WDR19, XPO7, XXYLT1, ZCCHC2, ZNF618
